# COCH

Organism: Homo sapiens
Source: CM4AI KOLF21J CRISPRi Gene Perturbation Atlas, Harmonizome

Up-regulated genes (219):
AARS1, ABCA12, ABCA9, ABTB1, ADAM21, AFAP1, AFM, AKR1B1, ALLC, ANGPTL3, ANGPTL5, ANKRD34A, ANXA8, AP5S1, ASAP3, ATP13A4, ATP1B2, AVP, B3GALT2, BATF, BCAN, BDKRB2, BHLHA9, BNIPL, C11orf16,
C13orf46, C1orf202, C2CD4B, C9orf152, CABS1, CASR, CCDC9B, CCNA1, CDHR4, CDK5RAP2, CERS6, CFAP53, CLBA1, CLEC12A, CLSTN1, CNTN6, COL15A1, CPHXL, CPLANE2, CPO, CPXM2, CRYZL2P-SEC16B, CSF1R, CSMD3, CSNK2A3,
CXCR2, CXCR5, CYP24A1, CYP2D6, DCLK3, DEFB134, DND1, DPRX, DRP2, DSPP, EDRF1, EFCAB8, EIF2S3B, ELMO1, ELSPBP1, EPO, ESR1, ESRRB, EXTL1, FAM149A, FAM153A, FAM240C, FAM241A, FBXL18, FGF4,
FIGNL2, FMO2, FOSB, FOXD1, FZD9, G6PC3, GABRD, GABRG1, GCOM1, GH2, GID8, GIMD1, GJA4, GMFG, GOLGA6L4, GPR75, GPR78, GPRC5A, GUCY2F, GYPB, GYPE, H3-7, HAS1, HBZ, HES7,
HLA-DPA1, HMGCS2, HRH1, HSF4, IL1A, IQCF3, IQCN, IRX2, ITGA8, ITGB3, IZUMO4, JSRP1, KCNE2, KCNF1, KCNJ2, KCNJ9, KCNK3, KHDC3L, KLRK1, LEKR1, LEP, LILRB3, LY6G6D, MAMDC2, MAP3K20,
MASP2, MDH1B, MGAM, MIPEP, MLC1, MLIP, MS4A13, MS4A15, MYLK2, MYPN, NECAB2, NHLRC4, NMUR1, NPIPA8, NTF4, NXPE1, OR14A16, OR2AJ1, OVCH1, P2RY13, PACSIN2, PCDHAC1, PCDHGB1, PCDHGB2, PLD1,
PNRC1, PPP1R27, PRB2, PRDM13, PROS1, PTK6, PYDC1, PYROXD1, RAMP3, RBM44, RBP4, RGCC, RIBC2, RNF113B, RNF167, RNF227, RP1, SCHIP1, SCIN, SCN2B, SELL, SERPINC1, SETD1B, SHBG, SHISA7,
SLC22A24, SLC25A34, SLC2A2, SLC33A1, SLC36A2, SLX1B, SNTN, SPAG6, SPATA32, SPATA4, SPATS1, SPOCK2, STMN4, STYXL2, SYNE3, TAS1R1, TBC1D22A, TBCB, TBPL2, TDRD9, TEX13D, TFR2, THEM6, TMEM120A, TMEM238L,
TMEM253, TMEM31, TMEM86A, TMOD4, TNN, TRIM29, TSGA10IP, TTC22, TTC29, UCP1, UCP3, UNC5A, UPK3A, VN1R1, WDR55, YY2, ZDHHC5, ZNF214, ZNF436
